# CDC7

Organism: Homo sapiens
Source: Harmonizome dataset LINCS L1000 CMAP CRISPR Knockout Consensus Signatures
Set type: gene perturbation
Association: gene-gene associations by differential expression of gene A following perturbation of gene B
Measurement: gene expression by L1000 assay

cell division cycle 7. This gene encodes a cell division cycle protein with kinase activity that is critical for the G1/S transition. The yeast homolog is also essential for initiation of DNA replication as cell division occurs. Overexpression of this gene product may be associated with neoplastic transformation for some tumors. Multiple alternatively spliced transcript variants that encode the same protein have been detected. [provided by RefSeq, Aug 2008] (NCBI Entrez Gene Database, 8317)

Increased expression (250):
POSTN, TM4SF1, SLC1A1, ECM1, IFITM1, CA12, GPRC5A, TCIM, KCNJ16, AKR1B10, VAMP8, ACTA2, ADD3, GM2A, ID1, GSTP1, DKK1, HOPX, KIF20A, UBE2L6, CDKN1A, IGFBP6, GPNMB, CCNB2, CRYBG1,
AOC1, UBE2C, NQO1, LY75, OAS1, PYCARD, ISG15, APOBEC3B, LGALS1, TFPI2, ISG20, LAMB1, IGF2BP3, CHI3L1, NEDD9, SERPINB2, IL1B, MDK, PLK1, H2AC6, S100P, ALDH5A1, AQP3, CSTA, CRIP1,
NEU1, ASAH1, SERPINA1, MT1HL1, INAVA, SPINT1, PSMB8, ID3, MYOF, PLIN3, COL1A2, TACSTD2, RHOF, CRYAB, TPM2, MVP, CLIC3, MGLL, CTSV, MMP7, SLC16A4, QPRT, CREG1, ADGRE5, MT1G,
ZMAT3, PEBP1, FXYD5, NRCAM, FXYD3, QPCT, IL1RN, RCAN1, SLC2A10, WIPI1, H2BC5, CTSS, CSGALNACT1, CDC25B, UXS1, WNT5A, KRT15, IFITM2, BCL2A1, FN1, RAMP1, WWTR1, MT1H, AGT, CDH1,
RBM47, AURKA, MMP1, BMP2, SFRP1, IFIT3, ACP5, SPARC, MT1F, GPX3, RRBP1, FGB, SMAD3, EPCAM, LAMP3, UCHL1, SLC16A5, COL5A2, SULT1C2, MX1, SSR4, H2BC12, NPDC1, CEMIP, SLC67A1,
EPS8L2, NPC2, SAT1, RNASET2, RAB11FIP1, ANXA4, GNS, GLRX, RAI14, TRIM22, RAB25, ZNF185, IL2RG, CYP24A1, CRABP2, TPX2, HTATIP2, TALDO1, PDE4B, BBLN, CDK1, CXCL8, DIPK1A, JPT1, VWF,
IFIT1, CLIP2, GRN, CAPG, ANXA11, LEF1, LXN, GPR137B, ACSF2, LIMA1, ELF3, YPEL5, CTSA, CYBA, ACSL3, NLRP2, RPS6KA2, ABCC1, FGG, NPY1R, JUP, KCNE4, THEMIS2, GABRP, CFB,
SEMA4D, IFI44, BLNK, SLPI, TXNDC9, IGLL1, PI3, SIRPA, ADM, SLC6A14, EFEMP1, TNFRSF10B, ITPKB, SLC2A5, SAMD9, ERAP2, DKK3, TNNC1, P3H4, HEPH, HGD, ATOX1, ALDH3A1, ANXA9, KYNU,
IFI27, TUFT1, ICAM2, HERC6, ATP6V0E1, ALDH3B1, NT5E, SRGN, AHNAK2, TSPO, PDLIM1, SIK1, MGP, MICAL1, HLA-B, NMRK1, SDC4, IGSF3, MUC13, DERA, TGFA, CCL5, PTTG1IP, CSTB, APOLD1,
SH3YL1, IGF2R, SPP1, NEBL, LCN2, MT1E, DHRS2, LGALS3BP, LGALS4, MALL, ARHGDIB, CLTB, SMAD6, IFI6, ATP9A, CD9, ITGA5, VPREB1, CEL, IRF7, ARPC1B, PARP12, LY96, EDN1, CFI

Decreased expression (250):
SPEN, CILP, SLIT2, NKX3-1, CCNE2, CXCL9, PEG3, ZW10, ZBTB18, NVL, TSPYL5, FGL2, ARL4A, GAPDH, ANXA5, USP1, CLGN, RUFY3, PKIA, GSTA1, C2CD5, SERPINF1, ADH1B, C7, ANKRD10,
CX3CR1, NHS, UBE2E3, NUP153, BTBD3, BEX1, EIF1AX, PDP1, TOX3, ISOC1, RXYLT1, SRSF4, RNPS1, RNASE1, RPA3, SRSF7, RSBN1, F13A1, DLK1, HSPA14, KCTD12, TRIM13, BRD2, DNAJA3, DBF4,
SRSF1, CD200, AGO3, CHORDC1, RNF138, GADD45G, DPYD, SERPING1, CD36, DACT1, INSL3, ZNF395, EIF5, RPIA, AMIGO2, EIF1B, ZFPM2, RRP15, SPRY1, POLE2, TFAM, FUT8, UAP1, SLC20A1, C6,
IGF1, MRPL20, NAA15, FBXO28, ING3, NUP58, SELENOP, AGPAT5, GNA11, HS3ST1, CCR2, CCP110, TMX1, GPRASP1, CXCL10, SPON1, SSX2IP, PRRC1, ALDH1A2, ICE1, PID1, ICMT, ASNS, CHD1, AKR1B1,
EZH2, NCAM1, METTL17, NGDN, PTBP2, RAF1, UCK2, AP5M1, YTHDC2, G0S2, SREK1, EGR3, REEP1, ARHGAP32, GUCY1A1, RAP2A, NOL11, THAP11, VCAM1, NAV3, COL15A1, GOLGA8A, CRISP3, TAF5, LAMP5,
CCDC59, TARDBP, U2AF2, USP7, SRSF10, MAPK9, TSEN2, LRRC40, NFYC, DCLK1, CD8A, MAK16, DSE, PPARG, WDR74, CCDC47, ADAMTSL3, SUV39H1, TRMT112, TMPO, CCNB1, FEN1, NPTX2, NUP54, PUF60,
CD1E, FBL, SERBP1, FLRT2, OTUD4, CAPN2, ENC1, MTPAP, RCHY1, SGMS1, TMEM109, MNDA, CDC7, CNN3, COPS3, FAM13A, EDRF1, FBXO21, RELN, THOC1, AKAP8, ZFHX4, XPO7, ELP5, CCL19,
DIMT1, HMGN5, DHX15, BCLAF1, TARS1, FASTKD3, MRTO4, ZNF232, EFNB2, NRN1, PJA2, DDX1, DDX39A, ZBTB35, RAD23A, TENT4A, CXCL12, DMBT1, KRAS, NUP107, SRRM1, EXOSC10, GPHN, HNRNPH1, MAGEA3,
ERH, CLK4, SPIN1, PSMA3, KDM6A, COMP, ZNF202, HNRNPR, SRSF11, BMI1, MTREX, LGR5, COL10A1, ENO2, PPRC1, CEP15, ELP1, DPH2, MYC, DKC1, CDCA4, SFRP4, SOX11, PLXNC1, FAF1,
PRPS2, XIC, CTSK, DAZAP1, SMG8, AXL, MAGOH, URB2, FOXJ3, LSM6, TRMT13, ARB2A, KRT8, SRPRA, SETBP1, FMO2, MTMR9, B4GALT3, HMBOX1, TAF9, TOGARAM1, LRRC8B, TSC22D2, MRPL9, HNRNPAB

Link: https://ncbi.nlm.nih.gov/gene/8317
